Organism: Mus musculus
Source: Enrichr library HDSigDB Mouse 2021
Set type: gene signatures collected for Huntington's disease research
Resource: https://www.hdinhd.org/

Genes (464):
Adi1, Marco, Tspan10, Hint3, Urb2, Coq2, Kcnma1, Chchd10, Dhrsx, Slc25a14, Pax8, Serpinf2, Zdhhc24, Phpt1, Nit2, Slc2a9, Nr1h3, Clta, Glyctk, Kcnj5, Sdhc, Mvb12b, Alg14, Mpdu1, Fmnl2,
Hps1, Il7, Alg3, Idh3g, Mcm5, Samhd1, Siglecl2, Mgll, Fermt3, Thoc6, Ddt, Thop1, Armc10, Prxl2c, Steap3, Spib, Ino80c, Cog7, Pold3, Pdia6, Gosr2, Susd1, Nxf1, Mtg1, Gpr84,
Rarres1, Pemt, Banf1, Srfbp1, Endog, Plod1, Mrpl37, Man2b1, Snx11, Mettl1, Ndufs7, Nubp1, Lilra5, Ap2m1, Alyreffm7, Haus4, Slc18b1, Rrbp1, Gtf2ird2, Il12rb1, Cenpp, Cyc1, Mthfd1, Slc27a3, Kcnk13,
Card9, Pdk3, Mrpl54, Cgas, Itfg2, Enc1, Mydgf, Slc35a2, Idh3a, Setd4, Dnajc17, Dnaja4, Spcs3, Rpusd1, Gmip, Lancl2, Ears2, Tm2d3, Mrtfa, Cln6, Srm, Naga, Dpp3, Qtrt1, Slc29a3,
Taok2, Ddx49, Lars2, Tfpt, Knop1, Ptrh1, Coa7, Slc38a12, Pak1ip1, Loxl3, Brms1, Naglu, Tmem268, Ufc1, Hyou1, Alg8, Mx2, Trpv2, Tpcn2, Atf5, Cluh, Pcbd1, Eva1b, Zbtb3, Pbrm1,
Trim14, Sidt2, Slc46a1, Stk32c, Slc35d2, Fam91a1, Stac3, Cntln, Nr2c2ap, Odc1, Stimate, Ampd3, Chst14, Cnpy3, Bloc1s5, Afg1l, F13a1, Zcwpw1, Dnph1, Hscb, Gss, Cox8a, Dhrs4, Lst1, Heatr3,
Mrpl18, Yif1b, Rbm28, Mrto4, Sec22c, Nomo1, Inf2, Psen2, Tspan4, Gatb, Apobr, Piwil2, Pes1, Slc38a7, Nsdhl, Lrrc41, Dph2, Mipep, Igfbp4, Cplane2, Nrp2, Dpagt1, Adprs, Mphosph6, Mlec,
Tor3a, Uqcc2, Rtcb, Tedc1, Ttf2, Blnk, Sfxn4, Polr1c, Lrfn4, Aco2, Abitram, Cbr1, Ptpa, Ecsit, Naaa, Dus3l, Echdc3, Tor2a, Tnfsf13, Nupr1, G6pc3, Slc35b1, Hgh1, Dele1, Anapc7,
Atp13a2, Ndufa10, Dnajb12, Pgls, Calr, Cdkal1, Coa4, Pck2, Aurkaip1, Abhd14a, Prxl2a, Cope, Ccl2, Nat8f6, Hsph1, Slc6a6, Ankhd1, Snx6, Mrps12, Uqcr10, Nop16, Lgals9, Mtmr12, B4galt7, Cox15,
Mrpl15, Os9, Folr2, Aldoa, Pmm2, Dpcd, Gpatch4, Mlst8, Sgpl1, Plagl1, Ddo, Pmf1, Tubb4b, Spryd4, Ddx10, Mrps7, Rps21, Rbm3, Calml4, Hamp2, Sco2, Lair1, Pfdn6, Tango2, Acy1,
Slc52a2, Crybb1, Napa, Micos13, Txnrd2, Slc5a6, Parvb, Cyb5d1, Fbn2, Bdh1, Elp4, Pum3, Oas2, Tnfaip8l2, Tomm40, Adck1, Alg1, Lyrm2, Dpp9, Cxcl11, Hmbs, Dhrs9, Nhlrc2, Use1, Cog5,
Galk2, Rassf4, Nudt16, Spats2l, Ercc1, Gemin6, Afg3l2, Slc2a8, Max, Alg13, Gpbar1, Scarb1, Rtp4, Baalc, Trex2, Ndufb2, Aldh16a1, Pdia5, Chchd4, Cxcl12, Nelfe, Nras, Fbxo6, Arsb, Slc35a4,
Dhx35, Comt, Parvg, Dnajc3, Wdr90, Mkks, Ndufs3, Il3, Rnaseh2a, Slc25a43, Kcnk6, Coprs, Acads, Fech, Ptrhd1, Plod3, Elovl1, Vamp8, Ovca2, Chchd5, Mrps18a, Derl3, Gmppb, Drap1, Ipo13,
Nudt3, Pusl1, Abhd11, Arpin, Rad51ap1, Kif22, Commd1, Vav2, Trmt1, Spout1, Apex2, Dohh, Ubfd1, Nln, Smarcb1, Atp2a2, Znrd2, Pyroxd1, Prr11, Psmb5, Fam174a, Ebna1bp2, Spag7, Ccdc34, Suv39h1,
Aifm1, Rpf2, Ap5s1, Crtap, Bckdk, Exosc5, Csf3r, Gbe1, Snrnp25, Mlycd, Tubb6, Opa3, Bmp2k, Ndufa9, Eif4ebp1, Rrp9, Nrp1, Rnh1, Dcps, Wdr4, Dok3, Adap1, Pex10, Eps15l1, Med8,
Grwd1, Chmp2a, Trim25, Snx24, Pigw, Miip, Atl3, Ccnyl1, Myo1e, Scimp, Map3k20, Fuom, Idh2, Med27, Tarbp2, Rps6ka4, Trim47, Ace, Prss36, Gtf2f1, Cfp, Hdgf, Fah, Pxdc1, Pola2,
Dock1, Tor4a, Fbxw9, Tm9sf1, Ergic3, Myo7a, Myo19, Pdia4, Slc39a3, Txn2, Eif4e2, Rabggta, Cinp, Poglut3, Mrpl27, Itsn1, Akt1s1, Ivd, Srprb, Fam174c, Plk4, Atp6v1f, Mrpl12, Armc6, Scamp2,
Lnpep, Ptges2, Hsd17b10, Orai2, Dnpep, Dhx58, Nagpa, Chchd6, Tmem192, Ptgir, Cetn2, Pccb, Tmed1, Letm1, Wdr12, Sdhb, B9d2, Rin1, Rbm4b, Bckdha, Apool, Coq7, Sik1, Osgin1, Ttyh2,
Tmem255b, Ap1b1, Itpa, Sorbs3, Selenos, Nfe2l1, Pycard, S100a13, Timm44, Mrpl23, Fuca2, Prcc, Farp1, Myg1

Set: Genes Down-Regulated In Genes Changed In HDACi 4B Vs Vehicle Treated Friedreich Ataxia Patient Blood Cells GSE30933
Study: GSE30933
